Silenced gene: SLC66A1
Species: Homo sapiens
Database: CM4AI KOLF21J CRISPRi Gene Perturbation Atlas, Harmonizome

Up-regulated genes (241):
CHCHD10, AKNAD1, GGT5, FOXA2, LRRD1, OMA1, SPMIP10, SLC36A3, CX3CL1, MUC15, IL36R, CPHXL2, PCDHA7, TAF9B, MAGEA10, IL40, OR51I2, CHRD, CRH, LOC124906892, GUCA1C, TSPAN19, HAO2, CLIC3, ERICH6,
LRRC31, GMNC, ACSM5, ITGB7, SLITRK1, CYCS, HK3, ANXA2R, IL17B, WDR37, OLFML1, DCST1, TMED3, DEPP1, VSTM2A, LRRC10B, PLA2G2C, OXT, MYOM3, LAMA1, WDR13, POTEF, CAPN9, PRLH, HCRTR2,
ADAM29, CCN3, FLACC1, SPINK13, SLC26A1, PGBD2, IL12RB1, SPO11, BDKRB2, CLEC18A, PRDM1, ATP5MGL, TRPM2, TMC2, MAGEC3, PTGER2, PADI6, RAB21, GATA6, NDUFC2, C2orf66, PRSS38, SMLR1, GDF9, C1QL4,
ATP13A4, RGPD3, SPDYE6, DNAJB4, LRP12, GMCL2, TYROBP, MRLN, CALCRL, CARD6, PCDHB9, UROC1, SERPINB10, NEUROG3, ROS1, PRSS54, CXorf58, RTN4RL1, TTC9B, HES3, BBOF1, MAPK8IP2, IGFBPL1, PPP1R3A, C1QL3,
TARBP2, STX11, SLC30A3, NTRK1, IL13RA2, GBX2, TMEM217, NFX1, CD96, P2RY2, FZD5, TNIP3, PATE3, C4orf50, LRRK2, FAM167A, MUCL1, LY6G5C, ZMYM6, WDR64, SPMIP4, RFX4, KCNJ18, CNPY2, ARHGAP36,
RIIAD1, TAS2R4, SLC10A6, SRBD1, SELENOT, SCG2, VWA3B, RGPD4, PCDHGB5, RERGL, GABBR1, CDX1, KCNT1, CD38, DES, WFDC10A, CNIH1, ANXA7, KCP, ABCG8, BIN3, CLDN34, SPSB4, GPR84, PLAG1,
ZAR1, ZACN, ZIC4, CD6, R3HDML, APOL1, HS1BP3, ACKR1, SLC2A1, OR2A1, RS1, LGALS1, DLK2, PRPH, TLR3, SOST, DOK7, FAM43B, SLC28A1, AIPL1, FUT5, SUCLA2, PCDHB4, SCGB1A1, SMCO2,
CD248, H2AC1, LRRC61, STRC, FRRS1L, BCAP29, AQP6, NPPB, BCL2A1, SPINT3, TREH, CARNS1, TRAP1, GDF7, HNF1B, UPF3A, MTFR1L, APOH, RAB44, GJB1, CRLF3, EN1, GZMM, DRC5, SUPT20HL2,
VSIG10L2, TCN1, TMPRSS11A, AGAP3, CASP3, MMP27, FRMD7, STYXL2, DNAJC5G, RGS4, HLA-DOB, LRRC46, TMEM163, ADRB3, GID4, TMPRSS13, GFM2, PARP15, ALPK2, FOXC2, CRYBA1, KRT15, SPRR2E, NR0B1, PRSS1,
NUCB1, APOBEC3H, CFAP141, SPDEF, NAA11, TRIM42, DRD2, CATIP, PLET1, SIGLEC7, CALY, GPR62, H2BC1, OXCT1, GYPB, KCNJ8
